Organism: Homo sapiens
Source: Enrichr library L1000 Kinase and GPCR Perturbations
Set type: genes differentially expressed after knockdown, knockout, mutation or overexpression of the named gene
Resource: https://clue.io/

Up-regulated or higher (300):
ABCC8, ABO, ACADS, ACSBG1, ACTL6B, ACTL7A, ACTL7B, ACYP2, ADAMTS13, ADAMTS5, AKAP17A, ALDOB, ALPG, AP2S1, APC2, APCS, ARHGDIG, ARHGEF16, AVEN, BAHD1, BICRA, BIRC7, BRSK2, C8G, CABP1,
CACNA1F, CASZ1, CBLB, CDIP1, CDX4, CEBPZ, CEP250, CFAP45, CHMP6, CHN2, CHRNA4, CLTB, CNOT4, CNTFR, COL16A1, COQ10B, COQ8B, COX5B, CROCCP3, CRYBB2, CRYBG2, CSF3, CTDP1, CXCL2, CYP2B6,
CYP2D6, DECR1, DELEC1, DGCR6L, DKFZP434A062, DNAAF8, DNAH9, DNAJC7, DRD2, DSG2, DUSP21, DYM, ELP6, EMC3, EPB41L1, EPB42, EPHA1, ERLIN2, ESR1, ETV2, ETV3, FAM120C, FASTKD4, FBXL18, FER1L4,
FERMT2, FFAR2, FKBP1B, FLCN, FSCN2, FSD1, G0S2, GADD45A, GAPDH, GARNL3, GAS1, GCM2, GCNT4, GEMIN7, GOLGA8B, GPER1, GPLD1, GPR173, GPR27, GPR45, GPR85, GRIK2, GRIN1, GRTP1, GTPBP1,
H1-5, H4C7, H4C8, H6PD, HDAC11, HES1, HES2, HLA-DOA, HNF4A, HOXA6, HOXD12, HOXD9, HSD17B1, HSPA6, HTR4, HTR7, IFT27, IGF2-AS, IGFBP7, IL12RB1, IL15, IL3RA, ILKAP, INTS1, IQCB1,
ISOC1, JAG1, KATNB1, KCNH1, KCNJ9, KCNQ2, KDM3A, KIF25, KIF26B, KLHL1, KLHL2, KLK15, KNL1, KRT19P2, KYNU, LAMC2, LARGE1, LARP7, LGALS9, LINC00260, LOC220077, LOC400084, MAD2L1BP, MAGEB3, MAL,
MAP1LC3B, MAPK11, MEAK7, MLN, MLNR, MMP15, MPIG6B, MRPL2, MRPS11, MTMR3, MVP, MYO7B, MYT1, NCKIPSD, NCOA3, NDUFS4, NEUROG2, NFIB, NGB, NINJ1, NOL7, NOS3, NOSIP, NTRK3, OPRD1,
OPRK1, OR10H1, OR7C1, OTUD4, P2RX7, PADI4, PBOV1, PCDHGA10, PCYT1B, PDE4C, PDPK1, PDX1, PGCKA1, PHF20L1, PHKG1, PITX3, PKD1L1-AS1, PLEKHF1, POLG2, POLL, PPIEL, PPP1R2C, PPP2R2D, PQBP1, PRAMEF12,
PRDM12, PRKAG2, PRM1, PRPF19, PSEN2, PTCRA, PTGER3, RAB40C, RAB4A, RAB6B, RAD50, RADX, RANGAP1, RAP1A, RAP1GAP, RAP2A, RAPGEF2, RAPGEF3, RBFA, RBM22, RBM26, RERGL, RFPL1, RIMS1, RIPOR2,
RNF38, RPL13, RPL35A, RPL9, RPN1, RPS2P45, RUFY1, RUNX1T1, RUVBL1, SCARB2, SCTR, SCYL3, SEC14L1, SERPINA3, SHC3, SLC12A4, SLC1A7, SLC22A6, SLC52A1, SLC5A2, SNAP25, SNAP91, SNCG, SOCS1, SPACA1,
SPATA2L, SPIN2A, SSTR3, STK38, STXBP2, SYT12, TAB1, TACR1, TAF4, TANK, TCEAL2, TECTA, TEX28, THAP3, TIPRL, TMEM40, TMEM59, TNN, TNXB, TPSG1, TRAPPC6A, TRHR, TRIM2, TRIP11, TRPC2,
TRPV6, TTC21B, TTLL7, TUBB4A, TULP1, TULP3, UBE2D3, UBXN7, UGGT2, VAC14, VHL, VPS45, VSTM4, WBP2, WDR25, WDR5B, WNT6, XRCC6, YWHAQ, ZC3H7B, ZFP2, ZNF16, ZNF212, ZNF518A, ZNF80

Down-regulated or lower (300):
KIF15 ELK1 DNMT1 GOLGA2P5 KIFC1 SCAI CDK4 HPRT1 VPS4A COPB2 FOXN1 GSTM1 PARPBP EPN3 LRRC14 EMSY TPRA1 CBR3 SMARCD2 MTHFD2L ETF1 LDAH APOF TNP1 NRF1
CHAC1 SLC37A4 ERC1 ZC3H14 SIRT6 CEMIP2 ZNF629 SH3BP1 SPRED2 DNAJC9 P2RY1 MUC5AC RPS24 NUP88 MARCKSL1 ABCC3 TAF6L SUV39H1 RTF1 BCAR3 CNTNAP2 TRIP6 CLCN5 HAUS3 PITPNM3
CADPS TAS2R7 MYOG DPYS TOR1AIP1 PARP1 NFYA FANCI BRIP1 NUP62CL CCNB2 PTCD1 PLK4 IFNA2 NUP62 RPS3 FOXM1 APBA1 SERPINH1 SPR RHO SSR2 SLC25A14 PRSS53 SMC1A
ATN1 ANGEL2 ZSCAN12 SETD1A SPRYD7 ACAT1 SPTLC1 LBR PSMD6 ZNF614 TMEM50A CNTRL SECISBP2 CCT2 EIF4G2 ASCL3 ERCC2 LYPLA2P1 PPP2R5A CCHCR1 USP19 TCF3 HAUS5 SBF1 CENPT
AGMAT FAM110D EZH1 C2CD5 INPP4A SOCS7 TOR4A YIF1B ARHGAP24 CNOT1 MS4A5 SPIN1 SMARCA2 TIPARP NISCH SMO RAP2C LBX1 LINC01711 NDUFA5 BLMH DNM1 TMEM121 COL8A1 COX16
SMU1 RRP8 COLEC10 CCND1 MDFI FOXC2 FANCG SMAD6 SMYD3 TROAP NUP58 RUNX2 SLC16A10 ZCCHC4 SLC7A1 OTUD3 SEMA7A FOSL1 FIBP STK25 SOX15 MUL1 CENPN IARS1 HMMR
PREB SENP7 WNT10B SOSTDC1 DHX16 FAM204A SPC25 GTPBP3 NUP85 ZNF507 XIAP H3C3 PHTF1 TSSK1B EPB41 ARSB SUMO2 ARFGAP2 KMT5B RNF8 PML ATP6V0A2 GABPB1 CTAGE9 NSMAF
ICMT CCDC81 SLAMF7 ZNF197 AOC3 FGF6 MYCBP2 TRPM4 TAF5 KIF20B SLC25A32 NOL6 C11ORF48 ATF7IP2 APBB3 MTERF3 HRH1 PSG6 PPP6R1 SAMD4B IQCC SLC29A2 E2F4 JPT2 ZBTB39
METAP2 ARMCX4 PSORS1C1 GPR137 BAD WDR6 DHFR CDH3 CDK5R1 EID1 TEF IL9 TRAF2 INTS15 APH1A CYP2W1 ADAM20 SIGIRR IKBKG LRRC75B PRPH2 PTBP3 EPB41L4A SPTBN4 UBR7
CPN2 PSMD12 CACNB4 NUDT7 TNFRSF10D NKX3-1 TCF15 MST1L TCF7 TLR4 EMC1 ENOSF1 ASF1B BUB1 FKTN DONSON TRAF3 BRCA1 BTNL3 RRP15 AGFG2 SYT2 ULK4 CDCA8 TAS2R16
TMEM242 PCNX4 B4GALT7 BRD8 NIPBL ST3GAL4 ADO KRT37 CCDC28B CHKA SCCPDH KRABD4 B9D2 SLC7A8 TOR3A H2AX NUP188 RABGAP1 LTB4R DTL DHX30 TIMM9 PRIM2 FMO3 INPP5E
CCL7 COPS7B GABRG3 UBE3B ZNF223 CHEK1 MCM6 DCXR TRAK2 EGLN2 TPM1 LIPE HAB1 REST ZNF473 ZFP37 SPATA2 PWP1 POT1 NALF1 PEX12 MIA2 DAG1 PLEKHH3 CHST11

Gene set: CFTR knockdown 96h PC3
